Organism: Homo sapiens
Source: Harmonizome dataset LINCS L1000 CMAP Chemical Perturbation Consensus Signatures
Set type: small molecule perturbation
Association: gene-small molecule associations by differential expression of gene following small molecule perturbation
Measurement: gene expression by L1000 assay

Increased expression (209):
SYK, NUCB2, FDFT1, TMCO1, ADCYAP1R1, EAF2, TSPYL1, PTTG1IP, TOB1, SIGLEC7, PNP, CASQ1, UBR7, CRELD2, CMTM6, MFSD1, SLC46A3, STMN1, NANS, GLRX, SPIB, CIITA, EMC7, SERPINB13, ZMYM5,
CCDC7, MPPE1, CLEC4A, PGRMC1, ELF5, FCGR2B, TMEM62, MAOA, TLR2, TBPL1, CENPU, FCGR2A, EMP2, MCCC1, COX5B, CD1C, NAGA, UBE2A, MYOM2, CNOT8, CD55, CLEC7A, NAAA, R3HCC1L, SGPP1,
SFT2D2, ZNHIT3, BANK1, SLC9A6, PACC1, FRMD4A, ABCA12, ATG16L1, SLC35B1, GABARAPL2, OSBPL11, TST, BIRC3, NPY6RP, KNTC1, PDK3, RNASET2, CDKL2, ACSF2, LCMT1, NGLY1, SAP30, FCF1, AP1G1, TSG101,
ERO1B, CCT5, EBLN2, CD86, ALOX5, ADAP2, SLC31A2, ERP44, MS4A6A, BCL10, PEX3, FIG4, PLGRKT, SDF2L1, MYB, CLEC10A, CRLF3, CSF1R, SNAP23, PCYOX1L, CAB39, IQCB1, TTC39A, FAABTP, PHOX2B,
PSMC1, PARP16, NDUFA1, SMS, MGST2, TMEM59, GDAP2, G3BP1, CNIH4, TAF12, TBX19, GCH1, OVGP1, PIGN, TLR8, RBX1, SIVA1, DMTF1, PRKAR2B, DHX40, SAR1B, NSF, YIPF6, EIF1B, TLR7,
LONRF3, SSR4, TTC13, PRPF4, CASP5, CR2, TMEM187, PADI2, SCAF4, PRKG2, TMEM242, GAGE1, PRAMEF11, POP4, MFAP3, MAP2K6, HACD2, PIGA, CORIN, ALDH5A1, L3MBTL1, PTPRR, MRPL18, LIPT1, RLN1,
MAFB, VPS26A, WIPI1, HLA-DMA, HSD17B11, ATXN2L, KATNA1, SNRNP25, ADPGK, FAM163A, CALU, CD1A, WIF1, HSPBAP1, TDP1, ATG3, CALCOCO2, YY1, TLR5, DHRS7, HLA-DRB6, CHRNA5, SPINT3, ATP6V1D, CHPT1,
ZNF211, THAP9-AS1, PSMA6, CCR5, ZNF222, MXD1, CHST5, MBD1, DNAJC3, ATXN3, BARD1, CATSPERB, LSM3, PIGH, MRPL40, MTCL2, ZG16, RUFY3, SMIM14, ALOX15B, BUD31, RPA3, ZNF10, FCER1A, H3-3B,
MYBPC1, SNF8, SNX29, PCTP, CCDC28A, SNX11, TENT5C, MS4A12, KLHL28

Decreased expression (279):
PAFAH1B1, CHRD, COL5A1, PHB2, IGHMBP2, EGFL7, KCND3, COL4A1, COL18A1, NR1I3, EPHB4, COL11A2, KRT6A, SLC2A2, CYP3A4, RPL6, ARHGAP35, STAT6, ACOX2, PROC, DIXDC1, OTUB1, BHMT2, MTTP, BAAT,
B4GALT5, GREM2, ATP5F1D, BMP1, FLNC, THPO, COL1A1, SPRR1B, LTA, F2, SLC22A7, CDO1, FSTL3, THY1, CAVIN1, COL16A1, SULT2A1, PEX14, ARHGEF17, PDLIM7, KCTD15, SOX13, AHSG, LASP1, STRN4,
ITSN1, RPS14, SERPINC1, RGN, CLUH, ORM1, CBLN1, EGLN2, ORAI2, F2R, CYP2A6, F9, EDNRA, C9, APBB1, F12, CYP2C9, COL4A2, VPS51, SMTN, VEGFB, DALRD3, LCAT, GRK6, FBXL2,
TMEM204, ABCB11, ALKBH4, SERPIND1, ACTC1, NHLH2, DBN1, UBE3C, APOC3, KRT16, SOX15, PRL, SMG6, APOM, TAC3, COL5A3, SLC4A2, DHRS1, TLE2, CALML3, RBFOX2, NR0B2, CRX, APOA2, SMAD7,
AGT, CYP3A43, CTIF, C8A, PFN1, ZYX, GTF2IRD1, PTMS, MAP3K6, PMM2, KALRN, ZNF282, SLC10A1, SF3B4, NID1, WNT2B, PCP4, CFHR5, ITIH2, ITGA1, MFAP2, C11orf24, TSKU, ARHGAP6, ADAMTS2,
GPR162, LMNB2, H6PD, CAPN15, ABL1, SPRR1A, TAF1, FAM168B, LOXL2, FAM50B, OGDHL, ST3GAL1, SFN, TRIM17, MAN1C1, RHOT2, MINK1, PDGFRB, EHD2, SETBP1, SLC11A2, TMEM223, MSL1, EML3, TNS3,
SPHK1, VSX1, CSPG4, IRF2BP1, CNN2, PAXIP1, RPRM, PXDC1, MED22, CRIM1, SCRN1, ROM1, FTL, HSPG2, NHERF2, SHISAL1, NCKAP1, TGFB1I1, MLXIPL, PARP3, DCAF16, MBL2, HPD, ELN, EHBP1L1,
TOMM40, GADD45A, SOX12, AKR1D1, CA14, ADM2, CFHR4, PAH, MAP1B, N4BP3, KRT35, NRIP2, KLF7, PTPN11, EFEMP2, SH3GL2, PTP4A3, ST3GAL2, SPRR3, EXOC2, ATP8B2, LRP1, ELOVL6, ALDH8A1, SLC25A6,
RASA1, LRP5, GBX1, ENC1, RING1, ENO2, IGFBP1, FKRP, ZNF580, PRRX2, SMARCA1, CIC, ZNF512B, LUM, RELN, HSPBP1, CCL16, AMOTL2, ARID5A, TLN1, SMARCD1, ELAC2, CDYL, SALL1, EHBP1,
NMT2, KRT13, HPX, AMBP, DLGAP4, KCNJ3, GIP, KCNC4, CYP2D7, HAO1, TRMT61A, CTF1, PRICKLE3, MMP13, ABCG5, LRRC32, HECW1, GRM1, TRIP6, ILF3, RHOB, TPM4, ABHD17A, PLEKHA2, MFN2,
SLC17A9, PPP2R1A, COL3A1, DMPK, OPA3, RARA, TMEM121, RHOD, OLFML2A, HAMP, MSC, AFF3, PKP3, SEMG2, ERBB2, GSDME, KIF3B, COL1A2, RAB1B, UPF1, KCNH2, PRKCSH, GANAB, ASGR1, TINAGL1,
APBA3, RPS15, DENND5B, CHD4

Gene list: BRD-K70428675
